Gene list: MCF7 AT9283 1ΜM 24H
Species: Homo sapiens
Database: Enrichr library Sciplex Drug Perturbation Signatures 2025
Set type: genes differentially expressed after treatment with a drug or compound
Resource: https://jaspar.elixir.no/

Up-regulated or higher (500):
AAGAB, ABCA12, ABCC1, ABHD12, ABHD17C, ABTB2, ACBD3, ACIN1, ACTG1, ADAMTS19, ADCY1, ADNP, AEBP2, AFF4, AGFG1, AGO2, AK1, AKAP8, ANAPC16, ANKIB1, ANKLE2, ANKRD50, ANKRD52, ANKS1A, ANO6,
AP1G1, APPBP2, ARFGEF2, ARHGEF3, ARID2, ARID5B, ARMH3, ASH1L, ASTN2, ASXL2, ATP1B1, ATP2B4, ATP5F1E, ATP6V1A, ATP8B1, ATRNL1, AURKA, AVL9, B4GALT1, BASP1, BCAR1, BICD1, BIRC6, BMP7, BOLA1,
BRAF, BRD4, BRF1, CA2, CALCR, CALR, CAMK2D, CAMSAP2, CANX, CAPRIN1, CAPZB, CASK, CATSPER2, CCDC47, CCT4, CCT5, CD58, CD59, CDPF1, CELF1, CEMIP2, CENPB, CENPE, CENPP, CHKA,
CLIC4, CLTB, CLTC, CMBL, CNOT8, COLEC12, COMMD1, CORO1B, COX4I1, COX6C, COX7A2, CRIP2, CSDE1, CSNK1A1, CSNK1D, CSTPP1, CTBP2, CTSB, CTSD, CYB561, CYBA, CYRIB, CYSTM1, DAND5, DCAF5,
DDB2, DDOST, DDX10, DERL1, DHX57, DLG5, DNAJC1, DPY19L1, DSCAM, DTYMK, DUSP16, ECT2, EDC3, EEF1A1, EEF1A2, EEF2, EEIG1, EEIG2, EGR1, EIF3A, EIF3E, EIF3H, EIF4A3, EIF4B, EIF4E,
ELOVL5, EML4, EPCAM, EPHA6, EPHB4, ERBIN, ERC2, ESR1, ETF1, EZH2, FAM133B, FAM168A, FANCC, FARP2, FASN, FBP1, FBXW11, FBXW7, FLOT1, FNBP4, FOSL1, FRMD3, FRMD5, FRYL, FUT8,
FZR1, G3BP2, GABPB1, GAPDH, GFPT1, GGA3, GLRX3, GMDS, GNAS, GNB1, GNB2, GNPDA1, GOLGA4, GPATCH2L, GPATCH8, GPHN, GPR137, GRB2, GREB1L, GRHL2, GRINA, GSN, GSR, GTF2IRD2B, HM13,
HNRNPC, HS3ST3A1, HSF1, IFI27, IFI6, IFITM3, IGF1R, ILRUN, IMMP2L, INF2, INO80D, INTS6L, IP6K2, IRS1, ITGAV, ITGB5, ITPKC, ITSN2, JAK2, KDELR1, KDELR2, KIAA1217, KIF14, KIF2C, KLF4,
KNTC1, KPNA2, KPNA4, KRT18, KRT8, LAMTOR1, LAPTM4B, LARP4B, LDHA, LGALS3, LIMS1, LLGL2, LMBR1, LMNA, LMX1B, LOC112694756, LONRF2, LRRC58, LY6E, LYPD6B, MAD1L1, MAP3K13, MAP3K9, MAP4K3, MAPK6,
MAPKAP1, MARK3, MAST4, MBNL1, MBOAT7, MCC, MCMBP, MDK, MDM2, MECOM, MECP2, MED13, MED13L, MLEC, MLLT10, MLPH, MPRIP, MRPL13, MTDH, MTG2, MYO6, MYO9A, MZT2A, MZT2B, NAA50,
NAAA, NAALADL2, NCKAP5, NCOA3, NDUFA1, NEDD8, NFATC2IP, NFKB1, NFX1, NOCT, NOS1AP, NR2F2, NR4A1, NR4A3, NR6A1, NRCAM, NRG3, NRP1, NSD1, NUFIP2, NUMB, NUP153, OGDH, OLA1, OXR1,
P4HB, PABPC1, PACS2, PANK3, PDCD4, PDE8A, PDS5A, PEX14, PFDN1, PHPT1, PIK3C2A, PKM, PLCB1, PLXNB2, POM121C, PPM1D, PPP4R3A, PRIM2, PRKAR1B, PRKAR2A, PRKCE, PRKD2, PRKG1, PRPF40A, PRRC2C,
PRSS23, PTEN, PTK2, PTPRF, PUM2, RAB10, RAB3D, RABGAP1, RABGAP1L, RACK1, RAD18, RAD23B, RALGPS1, RAP1A, RASEF, RASSF3, RASSF8, RBM4, RBMS1, RBMX, RC3H2, RCC1, RET, REV3L, RGS6,
RIPK1, RMND1, RNF10, RNF43, RNPS1, ROCK2, RPL11, RPL12, RPL13A, RPL15, RPL18, RPL18A, RPL19, RPL23A, RPL28, RPL30, RPL31, RPL32, RPL35, RPL35A, RPL36A, RPL37, RPL37A, RPL38, RPL39,
RPL6, RPL7A, RPL8, RPLP0, RPLP1, RPLP2, RPN1, RPS11, RPS12, RPS16, RPS17, RPS18, RPS19, RPS21, RPS25, RPS27, RPS29, RPS3, RPS5, RPS7, RPS8, RPS9, RPSA, RTF2, SARS2,
SEC11A, SEL1L, SEPTIN9, SERINC5, SESN2, SETD2, SETD5, SFMBT2, SFTPA2, SH3BP5, SHOC2, SIAH2, SIPA1L1, SIPA1L3, SLC12A2, SLC25A25, SLC25A29, SLC25A43, SLC26A2, SLC27A2, SLC30A5, SLC33A1, SLC3A2, SLC7A2, SLC7A5,
SLC7A6, SLCO3A1, SMARCD2, SMG1, SMIM44, SND1, SNF8, SNTB2, SNX17, SNX24, SPPL2A, SPTAN1, SQSTM1, SRGAP1, SRPK2, STARD10, STC1, SUCO, SULF2, SUMF1, SUPT6H, SYT1, TACC3, TASOR2, TBC1D9,
TBX2, TET3, TEX14, TFF3, TGOLN2, THSD4, TMED10, TMEM120B, TMEM131, TMEM135, TMEM144, TMEM65, TMPRSS4, TMTC2, TNFRSF10B, TNPO1, TNRC18, TOMM20, TOP1, TOP2A, TPI1, TPM4, TRIM28, TRIM33, TRIM37,
TRIO, TRPC4AP, TRPM7, TTC17, TUBA1B, TUBA1C, TUBB, TUBB4B, TUBGCP2, TULP4, TYW1, UBA52, UBAP2, UBE2D2, UBE2D3, UBE2E1, UBE2I, UBE2R2, UBE2S, UBL4A, UBTD1, UGDH, USP14, USP32, USP34,
UTP20, UVRAG, VAPB, VKORC1L1, VPS13B, VPS37A, VPS45, VPS53, VPS72, XRN2, YARS1, YME1L1, YTHDF3, YWHAZ, ZCCHC14, ZCCHC7, ZFAND3, ZFYVE26, ZMAT3, ZNF148, ZNF609, ZNF703, ZNF786, ZNRF3, ZSWIM6

Down-regulated or lower (497):
ZNF638 SCUBE2 STK38 SYAP1 HMCN1 PCLO RERG KMT2A ZC3H13 KANSL1L BTBD9 HELLS N4BP2L2 MYO16 SCAPER THOC2 CEP95 THBS1 CAPNS1 SORT1 SMC5 PKP4 GTF3C1 HIP1 EPS15
MKI67 SSH2 GSPT1 SENP5 HSP90AA1 KDM5A ENO1 ERBB4 NDUFAF6 AREG TNRC6A TFDP2 CAND1 RARA PRDM6 TMEM41A SUMF2 NRBP1 PLEKHA5 RORA CASP2 TRAPPC9 ARSD TBCK TUBD1
RANBP17 THRB PLEKHA7 FANCD2 PAWR MON2 NPHP3 PDZRN3 NEBL LRIF1 STAT1 HEATR6 BCAS1 RUFY2 TCF7L2 CALM1 RAB31 MYH9 RB1CC1 KRCC1 TENM3 TFF1 NQO1 TCF20 VMP1
KAT6B ZNF292 FOXP1 KDM7A IREB2 ADGRG6 CFAP44 KDM5B HP1BP3 IGFBP4 GAREM1 PCNT CEP15 ANKMY1 PSMC5 TXNIP ATG7 GSE1 GPR107 SNED1 TLN1 USP11 MAP3K1 STAG2 UBC
PCDH7 AGR2 POTEF DHCR24 ASPM GATAD2B ACBD6 TBC1D32 ZNF106 COL12A1 NPDC1 H3-3B TIAM1 PSMD7 MACO1 UBXN7 CENPF GAN FGF12 TRAM1 USP25 STXBP4 WWOX SHANK2 SLTM
ZNF675 SEMA3C STC2 MGAT5 UBE2H ZMYM2 AKAP13 ADAR GCC2 MRTFB DOCK4 HMGB1 PCNX2 WDR59 PSMD6 TMBIM6 NSUN5 LUC7L TTC21B SRBD1 PIP4K2A NCOR2 CHD6 SMIM14 FTH1
AOPEP RBL2 CHD8 NASP MAGI3 RNF24 YIPF4 ATXN3 FOXO3 SRRM2 ZRANB2 SPIRE1 CBFA2T3 TSC22D2 CCDC14 UBL3 FBXL20 SMAD3 RAD51B ESD GPC6 JARID2 SCAMP2 ACTN1 GFRA1
BTBD7 SUGP2 TMCC1 FREM2 CKAP4 PTP4A2 CELSR2 IQGAP1 ULK2 RSRP1 PPP3CA BRWD1 MUC16 LSG1 GPRC5A ARHGAP1 RAPGEFL1 DAPK3 TUG1 TACSTD2 PTPRG NXNL2 SASH1 RRM1 MNAT1
LAPTM4A BRD3 NFAT5 UBE2Z CNKSR3 RASAL2 SACK1B PLXDC2 NSMCE1 KDM2B COX6A1 PPM1E ANAPC11 RNASE1 ZER1 ITGB4 CABLES1 BCAS4 AUTS2 DOCK1 INSR SNRPA HELZ2 EXOC6B DNAJC22
PHF21A RHOBTB3 TEAD3 DCDC2 ZBTB7A RALGAPA1 ARID1B ELOF1 NCOA6 DNMBP KPNA6 MIPOL1 GRN DSPP SMARCC2 CUX1 NT5C2 CTNND2 CDC73 ABHD2 EIF2AK2 PBX1 CACNG4 ANK3 COMT
CDK6 PEBP1 ELP2 AHNAK HACD3 FBXL17 NVL GPATCH2 ALG8 HAGH PRAG1 ADGRV1 DPEP2 LDLRAD4 BAG3 SIL1 SMYD3 WDPCP SDK1 EXT1 TPM3 TRMT2B NRIP1 ANKS1B FXYD3
TTK RPAP2 RAPGEF2 ADIPOR2 INPP4B ACTN4 DSN1 CAPN8 RAB2A RPRD2 GFOD1 FMN1 PTPRK NECAB1 TTF2 EPN2 HSPB1 PPCDC MEF2A CCND1 SPTBN1 CXXC5 PRRC2B MYB TNK2
ITPR2 KLHDC3 TMEM150C GREB1 ZMYND8 NBAS PDPR DTNA SNX9 LRP1B MAML3 USP8 KDM4C MAVS PARD6B GLG1 PACS1 DIP2C ZFP64 RFWD3 SCAF11 EHMT1 ANP32A OSBPL9 BCAS3
TOM1L2 COL4A5 GALC PIAS1 NFIB MRTFA DNASE2 TMSB4X BDP1 RANBP9 EIF3I TOGARAM1 CLMN TMEM178B SKAP2 ALG13 KAZN HIVEP3 TRIP12 H2AC6 MYO5C TACC1 COL18A1 SLC38A2 SLC38A1
ARL3 RIPOR3 NCAPD2 AKAP9 UBE3C NIN TGFB2 BRD8 CYB5B PMEPA1 KRTAP11-1 SLC39A6 FTO GINM1 QKI BTBD1 SET FOXK2 PDE7A SAMD12 ULK1 BRI3BP SPTSSB UBE4B SNX1
IVD SNX27 WWC2 TNFRSF12A INTS13 TRAP1 YWHAE FERMT2 DST SLF1 MAGT1 SETD7 LYN CREBBP GIPC1 LRRFIP1 TPST1 VWA8 PAN3 NUCKS1 NCOA4 PCED1B TBC1D23 CCSER1 PCMTD1
SPNS1 ZFP36L2 NALF1 KYNU EXOC4 VPS13D SLC6A14 PXDN SHISA9 RLF PBRM1 SLC11A2 PRC1 PRPF8 MREG CIRSR PPP2R2A HECW2 SYCP2 GNA14 TLN2 PERP EMP2 FBXW4 P4HA1
TBL1XR1 FGF13 PLEKHA6 FANCA ZNF91 RBM33 MALRD1 CMIP DDX6 CEP290 ARID4B KCTD3 WDR82 COP1 WEE1 L2HGDH TMSB10 ATXN2 TTLL10 TBL1X UBAC2 SIDT1 SMARCA2 SLC1A5 ZNF217
SYNE2 APBB2 SH3RF1 TOP6BL NCOR1 JMY GATA3 H2BC8 SOS2 EXOC2 UNK CDK19 DSG2 ATXN1 TANC2 TAC4 JMJD1C SNX29 APOD GAPVD1 DAAM1 ALCAM ATP9A GTF2IRD1 LARGE1
ERBB3 PTPRS MAPK8 DHX40 TXNDC11 PPP2R5E MPG IGFBP5 COG5 ANXA2 ADARB1 MBTPS1 TMEM64 MAP3K3 TM7SF3 CST3 RPS6KB1 RIN2 UBN2 MIS18BP1 NEDD4L BBX
